LJP008 HT29 24H-PD-0325901-1.11
Homo sapiens, Enrichr library LINCS L1000 Chem Pert

Set type: genes differentially expressed after treatment with a drug or compound
Resource: https://clue.io/

Up-regulated or higher (150):
PROM1, SLC44A4, FCGBP, UROD, GPX3, CP, TLR4, BDH2, NEAT1, SCAND1, MTSS1, TNFSF10, LY75, SNX2, BZW2, SEMA6A, CBLB, MAOA, AAMDC, PELI2, PDZK1IP1, SSR4, UCP2, SOX4, HLA-DQA1,
HSD17B11, SH3BGRL, BLVRB, CEBPA, PLEKHB1, MINDY1, BEX1, CLCN3, KLF5, AMACR, H2BC5, SULT1A1, HOXA5, CDKN2C, CELF2, CDKN1C, MAFB, DAPK1, MAMLD1, ETNK1, CASP7, PROS1, IFI30, GABARAP, HLA-E,
LAMP2, WDTC1, NUPR1, NIPSNAP1, LCN2, COMMD3, SLC26A2, ERBB3, CCNG2, DECR1, ERBB2, ARL6IP5, PBLD, SLPI, SLC34A2, CCDC92, GOLPH3L, ARHGEF6, MVP, TXNIP, BCL6, PIK3IP1, C1RL, HSPB1, CD14,
ABAT, SESN1, PRDX2, TRIM38, DEFB1, ANKRD10, H2AC25, RETREG1, CES2, SQSTM1, PYCARD, ARHGEF3, FMR1, LXN, DDX17, NEU1, SERPINA1, SQOR, AKR1C3, IDS, GPATCH8, PBXIP1, RNF11, RBM47, HTATIP2,
CAPG, TNFSF13, CDK19, CTSS, SLC3A1, LCP2, SELENOP, HMOX1, FOXO4, PRKCZ, C2CD5, FXYD3, SELENBP1, TPP1, WFDC2, FAM117A, SLC67A1, NRIP1, PLEKHA5, ATP6V1D, PDGFD, TMEM59, HES1, SMPDL3A, CCN3,
MAF, KLHL24, HCLS1, TAX1BP3, PHYH, VAMP8, CERS6, P4HA2, BAZ2B, HBP1, ARMCX3, MARCHF3, GRN, ASAH1, PIP5K1B, TST, FOXO3, TMT1A, MS4A6A, FXYD2, F13A1, CRYAB, ABCG1, UBXN4, PIK3R3

Down-regulated or lower (109):
- IFRD2 (interferon related developmental regulator 2)
- CSRP1 (cysteine and glycine rich protein 1)
- TFPI2 (tissue factor pathway inhibitor 2)
- GREB1 (growth regulating estrogen receptor binding 1)
- HSP90AB1 (heat shock protein 90 alpha family class B member 1)
- UBE2C (ubiquitin conjugating enzyme E2 C)
- GINS2 (GINS complex subunit 2)
- MRPL3 (mitochondrial ribosomal protein L3)
- SLC7A11 (solute carrier family 7 member 11)
- ARHGDIA (Rho GDP dissociation inhibitor alpha)
- CHAC1 (ChaC glutathione specific gamma-glutamylcyclotransferase 1)
- ANXA1 (annexin A1)
- CTPS1 (CTP synthase 1)
- EIF1AX (eukaryotic translation initiation factor 1A X-linked)
- WT1 (WT1 transcription factor)
- GRWD1 (glutamate rich WD repeat containing 1)
- SLC5A6 (solute carrier family 5 member 6)
- LSM5 (LSM5 homolog, U6 small nuclear RNA and mRNA degradation associated)
- TWNK (twinkle mtDNA helicase)
- ID1 (inhibitor of DNA binding 1)
- PAK1IP1 (PAK1 interacting protein 1)
- CCNA2 (cyclin A2)
- POLE2 (DNA polymerase epsilon 2, accessory subunit)
- DDX21 (DExD-box helicase 21)
- NR2F1 (nuclear receptor subfamily 2 group F member 1)
- ELOVL6 (ELOVL fatty acid elongase 6)
- BOP1 (BOP1 ribosomal biogenesis factor)
- RFC3 (replication factor C subunit 3)
- POLR1G (RNA polymerase I subunit G)
- EMP1 (epithelial membrane protein 1)
- DDX10 (DEAD-box helicase 10)
- IPO4 (importin 4)
- ID4 (inhibitor of DNA binding 4)
- PYCR1 (pyrroline-5-carboxylate reductase 1)
- HSPA8 (heat shock protein family A (Hsp70) member 8)
- EXOSC5 (exosome component 5)
- SLC7A1 (solute carrier family 7 member 1)
- NOLC1 (nucleolar and coiled-body phosphoprotein 1)
- IARS1 (isoleucyl-tRNA synthetase 1)
- AGPAT5 (1-acylglycerol-3-phosphate O-acyltransferase 5)
- TAGLN (transgelin)
- GPR37 (G protein-coupled receptor 37)
- CDK1 (cyclin dependent kinase 1)
- FEN1 (flap structure-specific endonuclease 1)
- CDC6 (cell division cycle 6)
- PLCXD1 (phosphatidylinositol specific phospholipase C X domain containing 1)
- DSCC1 (DNA replication and sister chromatid cohesion 1)
- MCM4 (minichromosome maintenance complex component 4)
- RANBP1 (RAN binding protein 1)
- AREG (amphiregulin)
- P2RX5 (purinergic receptor P2X 5)
- CAVIN1 (caveolae associated protein 1)
- MYO1B (myosin IB)
- HSPD1 (heat shock protein family D (Hsp60) member 1)
- MCM3 (minichromosome maintenance complex component 3)
- SRM (spermidine synthase)
- PLK1 (polo like kinase 1)
- CCN1 (cellular communication network factor 1)
- TFRC (transferrin receptor)
- UBE2S (ubiquitin conjugating enzyme E2 S)
- INPP1 (inositol polyphosphate-1-phosphatase)
- COL5A2 (collagen type V alpha 2 chain)
- CHEK1 (checkpoint kinase 1)
- RRP12 (ribosomal RNA processing 12 homolog)
- NOP16 (NOP16 nucleolar protein)
- DKK1 (dickkopf Wnt signaling pathway inhibitor 1)
- CD320 (CD320 molecule)
- MYC (MYC proto-oncogene, bHLH transcription factor)
- FST (follistatin)
- DSP (desmoplakin)
- FOSL1 (FOS like 1, AP-1 transcription factor subunit)
- ABCE1 (ATP binding cassette subfamily E member 1)
- PAX5 (paired box 5)
- CALR (calreticulin)
- FABP5 (fatty acid binding protein 5)
- EFEMP1 (EGF-like fibulin extracellular matrix protein 1)
- PSAT1 (phosphoserine aminotransferase 1)
- AUTS2 (activator of transcription and developmental regulator AUTS2)
- TPM4 (tropomyosin 4)
- NPM1 (nucleophosmin 1)
- MSH6 (mutS homolog 6)
- NLE1 (notchless homolog 1)
- PNO1 (partner of NOB1 homolog)
- PUM3 (pumilio RNA binding family member 3)
- MYBL2 (MYB proto-oncogene like 2)
- TRIP13 (thyroid hormone receptor interactor 13)
- ITGB5 (integrin subunit beta 5)
- MCM10 (minichromosome maintenance 10 replication initiation factor)
- MYBL1 (MYB proto-oncogene like 1)
- MRTO4 (MRT4 homolog, ribosome maturation factor)
- ODC1 (ornithine decarboxylase 1)
- SRSF2 (serine and arginine rich splicing factor 2)
- C1QBP (complement C1q binding protein)
- CNTNAP2 (contactin associated protein 2)
- CEP55 (centrosomal protein 55)
- MRPL12 (mitochondrial ribosomal protein L12)
- OIP5 (Opa interacting protein 5)
- SLC7A5 (solute carrier family 7 member 5)
- SPRY2 (sprouty RTK signaling antagonist 2)
- IER3 (immediate early response 3)
- NOP56 (NOP56 ribonucleoprotein)
- ASNS (asparagine synthetase (glutamine-hydrolyzing))
- PHLDA1 (pleckstrin homology like domain family A member 1)
- TCL1A (TCL1 family AKT coactivator A)
- MTHFD2 (methylenetetrahydrofolate dehydrogenase (NADP+ dependent) 2, methenyltetrahydrofolate cyclohydrolase)
- CPE (carboxypeptidase E)
- NME1 (NME/NM23 nucleoside diphosphate kinase 1)
- CAV1 (caveolin 1)
- DUSP6 (dual specificity phosphatase 6)
